Gene list: MGS890 Murine age4wk quad in utero taurine v control GSE20577
Species: Mus musculus
Database: Enrichr library SysMyo Muscle Gene Sets
Study: GSE20577
Set type: genes differentially expressed in disease samples or models against controls
Resource: http://sys-myo.rhcloud.com/

Down-regulated or lower (152):
Bcan, Glipr2, Tbc1d1, Tnc, Srpx2, Gm10804, Itga10, Nkain4, 9930012K11Rik, S1pr2, Emp3, Col8a2, Gnai1, Fbn2, Mefv, Marveld1, Marcksl1, Nav3, Fgf7, Kazald1, Prl4a1, Psat1, Rnf149, Gadd45b, Dact2,
Capg, Abca4, Zeb2, Pxylp1, Unc5c, Fam240b, Basp1, Zfp821, Cnn2, Prss46, Fkbp9, Armcx2, Chsy1, Phlda3, Sbsn, Tmtc2, Mme, Nxt1, Zfp12, 5430416N02Rik, Ell2, Nmb, Ins1, Nat8f1, Mst1r,
Pax4, Fmr1nb, Pcolce, Klhl25, Mirg, Adamts2, S100a6, Pard6g, Fbxo25, Slc66a3, Oscar, Pmel, Dbn1, P3h3, Ccn5, Gm15706, Accs, Rab34, A330094K24Rik, 2810039B14Rik, Myl4, Zfp703, Cadm1, Bmp8a, Ptprd,
Vdr, Itgb3, Fcgr1, Anxa8, Ccn1, Mustn1, Bgn, Tmem98, RP24-176C17.1, Sprr2d, Igsf3, Trip6, Adcy3, Prom1, S100a4, Pdlim2, Mir99ahg, Meg3, Dlx5, Slc41a2, Zfp128, Cry1, Runx2, Pou2f3, Col11a1,
Rian, Clec14a, Glis2, Cdc50b, Insc, Ssbp4, Postn, B3gnt9, Boc, Cldn1, Chst11, Ccr2, Slc37a2, Smad7, Egr1, Gm15821, Myo9b, Mcpt8, Gm17455, Slc68a1, Col27a1, Mapk13, Efnb1, Cyp2f2, C1qtnf6,
Meis3, 1200007C13Rik, Gm23656, Tspo2, Mfsd12, Tbxas1, Cd302, Dact1, Gdpd2, Ddit3, Fos, BC065397, Clmp, Col1a1, Tor2a, Rasd1, Hoxb2, Mgat2, Ampd2, Abhd17c, Mss51, Zfp341, Vim, Ccn4, Wwp2,
Colec12, Slc2a10
